# Pparg OE mouse GSE2192 sample 863

Organism: Mus musculus
Source: Enrichr library Gene Perturbations from GEO
Set type: genes differentially expressed after knockdown, knockout, mutation or overexpression of the named gene
Resource: http://www.ncbi.nlm.nih.gov/geo/

Up-regulated or higher (387):
Jagn1, Hnrnpl, Anp32b, Mrpl18, Cavin2, Slc25a39, Hadh, Eci2, Marchf5, Slc25a4, Atp5mj, Ndufa8, Uqcrc1, Hmgn2-ps1, Mgst3, Cops5, Nutf2, Ndufv3, Tmem70, Dscaml1, Zfp207, H3f3a, Col6a3, Cct8, Zhx1,
Btf3, Mrps26, Sdhc, Zfp706, Mrpl20, Cox6c, Psma2, Lxn, Tuba1b, Col6a2, Sdhb, Npm1, Nsdhl, Aldh9a1, Mlf2, Atf5, Fdps, Eci1, Agt, Ndufs1, Gars1, Aifm1, Hspe1, Ndufa9, Fh1,
Nucleolin, Atp5mk, Mapk6, S100a11, Uqcrh, GM19491, Hspa8, Acly, Suclg1, Cct7, Slc5a6, Arhgdia, MARC2, Sfxn1, Apmap, Ptms, Eif3d, Pgls, Rab5if, Grpel1, Romo1, Cox7b, Uqcrc2, Rpl39l, Tob1,
Col4a1, Pgk1, Hadhb, Msmo1, Coro1b, Ndufc1, Lrrc59, Trappc3, H1f0, Ndufa6, Degs1, Pdcd5, Tomm7, Ran, Taldo1, Gm6570, Arf1, 4833439L19Rik, Prdx3, Timm23, Pcbp2, Lpcat3, Thrsp, Atp1b3, Pgam1,
H2af-ps2, Ybx1, Cfl1, Mrpl16, Hmgcs1, Lrrc58, Dctn3, Atp5f1c, Dnaaf10, Rars1, Cyp51, Scarb1, Eif3j1, Ppp2r1b, Psmd7, Cct2, Atp1a2, Mtch2, Fkbp5, Idh1, Psmc6, Atp5c1-ps, Cycs, Txn1, Mrps34,
Arpc4, Vapa, Cdkn2c, Stard7, Ahcyl1, Ppib, Dap, Pla2g12a, Vcp, Eif2s1, G0s2, Timm17a, Pgm2, Ly6e, Pkm, Ppa1, Cyb5a, Ndufb9, Reep5, Acaa2, Micos13, Ndufv1, Eef1d, Rps11, Eif3c,
Hsd17b10, Psmb6, Eno1b, Rpn2, Chd4, Actr3, Park7, Hibadh, Rpl37, Retn, Dgat1, Dld, Angptl4, Psmd1, Psma3, Gng5, Prmt1, Rpl8, Rcl1, Abhd5, Cox6a1, Lonp2, Arpc1b, Slc66a3, Chchd3,
Ndufs2, Cks1b, Mtx2, Atp6v0d1, Samm50, Psma1, Pfkl, Cox17, Tmem134, Ywhag, Ndufb11, Sod1, Psat1, Tpi1, Rbm3, Bckdhb, Ywhab, Aco2, Rhob, Rbbp4, Hspd1, Cebpb, Mrps14, C9orf72, Marchf6,
Aldoa, Dbi, Ndufs3, Skp1, Tsc22d1, Acat2, Prkaca, Traf4, Cyp2f2, Fam162a, Ywhaz, Psma5, H3f3b, Uqcrq, Id1, Csnk1a1, Mrpl30, Ociad1, Cpt1a, Aldoart2, Psme3, Cmpk1, Ppia, Ndufb6, Acaa1a,
Gpd1, Arxes2, Ndufab1, Mrfap1, Bcap31, Ube2m, Ndufv2, Rad21, Tkt, Pex11a, Cs, Ndufb8, Egr1, Mgst1, Gcsh, Timm13, Etfa, Psmd6, Gm11847, Ech1, Mrpl12, Ptp4a1, Prxl2a, Ywhaq, Scp2,
Lias, Cidec, Lmo4, Alas1, Cct5, Hprt1, Ndufb5, Slc25a10, Timm8a1, Zfand6, Hspa9, Slc7a5, Acadm, Lpl, Fasn, Psmb7, Acsl1, Ndufb10, Fabp5, Pdia3, Eprs1, Nhp2, Ormdl3, Ephx2, Mrap,
Uqcr11, Glrx3, Abcf1, Rgs2, Plin2, Eif4a1, Eif2s3x, Hspa5, Cavin1, Asns, Copz2, Selenot, Reep6, Vdac3, Sdhd, Bgn, Arl2bp, Rpl5, Cops6, Rraga, Bcl2l13, Acaa1b, Tubb6, Hsd17b12, Ppp1r15b,
Pdhb, Fkbp9, Prnp, Ndufa5, Me1, Arf4, Rnf11, Etfb, Hmgb3, Atp5po, Mdh2, Rpl7, Actb, Bcat2, Chp1, Hdlbp, Cfd, Ogdh, H2bc4, Xbp1, Slc25a1, Bsg, Grk6, Cyb5r3, Magoh,
Lipe, Uqcr10, Mrpl51, Fabp4, Clic4, Gapdh, Cdkn1a, Atp5f1a, Phb2, Pcx, Rps27a, Pdk4, Ndufs5, Mknk2, Ldha, Rtraf, Cox7c, Gys1, Serinc3, Pparg, Adipoq, Sdhaf1, Ago2, Postn, Ddit4,
Mpc2, Plin4, Akt2, Uqcrb, Nupr1, Scd2, Slirp, Snx3, Cox5b, Rnasek, Rpl19, Snhg1, Ghitm, Adipor2, Swi5, Pnrc1, Glud1, Pnpla2, Cct4, Tmem147, Psma4, S100a13, Cox7a2, Gsk3a, Erh,
Rbbp7, Noct, Pim3, Tspo, Gstz1, Aldh1a7, Lpin1, Qdpr, Akr7a5, Prdx1, Crat, Atxn10

Down-regulated or lower (213):
Adam28, Aebp1, Ahnak, Anapc5, Angptl2, Anxa1, Anxa2, Anxa4, Anxa5, App, Arhgdib, Arhgef25, Atox1, B2m, BC026585, C3, C4a, Calu, Cavin3, Cd24a, Cd34, Cdo1, Clec3b, Clk1, Cnn2,
Cnn3, Col1a2, Col5a2, Cpe, Csf1, Cstb, Ctdsp2, Ctla2a, Ctsa, Ctsd, Ctsl, Cuedc2, Cxcl12, Dag1, Dcn, Ddx17, Ddx5, Dlk1, Dpep1, Dusp1, Ear1, Eef1a1, Eef2, Egln2, Emp1,
Emp3, Nbl1, Fam3c, Fbln2, Fn1, Foxo3, Fstl1, Fth1, Ftl1-ps2, Gaa, Gabarapl1, Gas1, Gas6, Ghr, Grem2, Gsn, H19, H3c14, Hdac7, Hnrnph1, Hnrnpm, Hp, Idh2, Ifi211, Ifitm3,
Igdcc3, Igf2, Igfbp6, Il11ra3, Il1r1, Iqgap3, Itch, Itm2c, Jund, Kcnj9, Kctd10, Krt36, Lamp1, Lamp2, Laptm4b, Lcn2, Lgals1, Lgals3, Lima1, Lox, Lpar1, Lpp, Lrp1, Lta4h, Ltbp4,
Lum, Ly6a, Maged1, Map1lc3b, Marcks, Med27, Meg3, Mela, Mfge8, Mgp, Mmp14, Msrb1, Mt1, Mt2, Myadm, Myl12b, Nisch, Nnmt, Npdc1, Ear2, Osbpl5, Pcdhga10, Pcolce, Pcp2, Pdcd4,
Pdgfra, Pisd, Plat, Plp2, Plpp3, Pnp, Prrx2, Prss23, Cap1, Psd, Ptgis, Pttg1ip, Pmp22, Rab7, Rabac1, Raf1, Rasa3, Rbfox2, Rbp1, Reck, Rhou, Rnase4, Rpl10, Rpl13, Rpl23a,
Rpl27a-ps4, Rpl28, Rpl34, Rpl36, Rpl37a, Rpl41, Rplp0, Rplp1, Rps10, Rps15a, Rps16-ps2, Rps17, Rps18-ps6, Rps23, Rps26, Rps27rt, Rps28, Rps3, Rps5, Rps6, Rps7, Rras, Rsrp1, S100a4, S100a6,
Saa2, Saa3, Sat1, Septin9, Serpina3n, Serpinf1, Sgk1, Slc44a1, Snrpb, Snrpg, Xdh, Sparc, Sptan1, Sptbn1, Srst, Stim1, Stmp1, Svil, Tbc1d1, Tcp11, Thbs2, Tmem176b, Tmsb10, Tmsb4x, Tnip1,
Tpm1, Tpt1, Tradd, Tspan4, Tspan9, Tubb5, Twist2, Txnip, Ugdh, Vcan, Wdr1, Zfp36l2, Zfr2

Study: GSE2192
